ERBB4 knockdown 96h HEPG2
Homo sapiens, Enrichr library L1000 Kinase and GPCR Perturbations

Set type: genes differentially expressed after knockdown, knockout, mutation or overexpression of the named gene
Resource: https://clue.io/

Up-regulated or higher (300):
S1PR5, CRACDL, GGPS1, FZD9, ALX4, MORC1, ARHGAP28, H3-4, TTTY2, H1-5, ST8SIA1, IGH, IFT38, SLC4A10, KL, OMP, GNB1L, C5AR2, ASMT, CDY1, GPR63, HTN3, FLJ11292, PLA2R1, LRRN2,
ZNF674, BTF3P11, CHRNB3, KLHL12, PCDHGA11, SLITRK3, DOT1L, ZNF550, ZSCAN2, NOL12, LOC339290, HEXA-AS1, CTNND2, FRAT2, GLRA3, FAM13C, HNRNPA3P1, OR7E87P, IFT70A, SMARCA1, GPR22, TRIM46, RAPGEF3, LINC00837, PSG1,
TSBP1, CHRNB4, DOK2, LOC57399, PPP1R11, H2AZ1, SPATA6, GRIP1, RAB9BP1, ZNF80, MYCT1, AGBL3, PPEF2, PDE6C, GNAT1, HCN4, SIK2, TTYH1, PURG, SPACA1, SKAP1, SULT1E1, RBMXL2, TRPC3, ZNF302,
OR10H1, KCNV2, CFAP44, ATP1B4, HES2, BRDT, PKP3, SCN1B, LOC100127886, TEF, LOC257152, DDR1-DT, COL19A1, GGA1, ADGB, FUT3, HS3ST3B1, BBS7, FN3K, ZNF613, WIF1, OR3A2, LINC00588, TNNI3K, SRC,
ST3GAL6, INTS13, FOXD2, DNAJC28, RPGRIP1L, KIF26B, PCLO, SLC7A4, STAT6, MGC13053, ITGB1, NPHP1, SLC2A11, SCN11A, PAPOLB, THAP9, KIF18A, DHRS12, NRIP2, THPO, MED21, TMEM97, CACNA2D1, POU4F3, CBR1,
SYCE1L, SPICE1, FLJ21369, TMA16, RARS2, ITSN1, HRH4, STAMBPL1, ZNF780B, HOXD3, SPO11, MTUS2, DNAH9, RIPK1, PPFIA3, ZBTB33, NAG18, C19orf73, FBXO22, LIMK2, PRKAG2, PARD6B, GNGT1, TXK, SLC25A31,
ATP2B3, MAPK11, USH2A, HOXC8, B3GALT1, PPP4R4, BEX1, OR2J2, PCDH11X, ZNF81, DBF4B, ISOC1, ZNF155, PDE12, KNL1, IMPG2, ZNF343, ACOX3, PRKCG, PPIAL4A, CFAP68, CDC7, FOXD3, KIF24, TRMT9B,
LOC399904, DLD, CZIB, TP53I11, TEX13A, PRO2964, TLR2, PCDHA6, INVS, ZNF471, RAB30, IKZF3, POU3F3, NACA2, IMPDH2, GATA2, CAPN11, LOC100130331, ZFPL1, MLNR, KNTC1, PWAR5, CBLN1, WWP2, PPP1R3A,
ZNF480, LOC100505960, GDPD5, POU1F1, TBX1, BPESC1, ZNF362, TLL1, PYGO1, SHH, ELOA2, USP53, PROX1, RPS6KB2, DNAJC4, FSTL4, MAGED2, GPX5, APOOL, CLCA3P, RAP1A, RNF32, NXF2, NPRL3, NEUROG1,
IFNA5, IFT25, PCDHA2, ST8SIA5, TEX12, GPC1, TRMT44, GTPBP10, LOC441204, ZNF33B, DPF3, RPL7, VPS39, TMEM121, ZNF355P, PITX3, SLC15A1, NXPH4, ZNF214, RPA4, MUSK, SEPTIN10, H3C8, CYRIB, PBOV1,
SUMO4, NAA40, MCF2L2, NPR3, ART3, H4C2, ACIN1, GCM2, CCDC144A, PPARA, TAS2R8, RGS6, TRPC5, WNT3, ADAM3A, TAS2R9, ZFP2, IKZF2, CEACAM7, BCKDHB, AMELX, HCRTR1, PLCH1, MAGIX, SPATA1,
ATN1, MBTD1, LPAR4, DKFZP547G183, AFDN, SCN2B, EFNA5, SLC7A10, DRD3, MYCNOS, SLC1A4, KCNH6, CD226, RFPL1, VHL, LOC647070, RBMY2FP, CRYBA2, OR7C1, LOC1720, PPY2P, MTMR7, INTS3, MLLT1, CHD1L

Down-regulated or lower (300):
ELP3, AP5S1, SFT2D2, AQP6, PSMD7, RECQL4, RPL23A, CAMK2N1, ZNF106, AAR2, SOS2, NUP37, HSD17B14, FMO1, SNTB2, GPATCH4, ELOVL5, EVI5, RMDN3, PART1, H1-6, ZDHHC3, KRT18, MED13L, CLTB,
SRSF10, RPS12, PRKAB1, SLC16A7, MED8, ADAMTS13, POMGNT1, MCMBP, VWA7, BICRAL, PCDHB11, NDUFS7, WDR55, TOP3A, GFOD2, TFEB, GLG1, MKNK1, C6orf120, CCDC9, ZSWIM8, GMEB1, EGLN1, ZBTB40, TACO1,
SLC9A7, COPB2, SDHB, LILRP2, FPR1, SDF2L1, E2F6, UNC5C, CH25H, RPL13A, ADAMTS2, APH1B, TYW1, RPL37, BORCS6, SVIL, CCT5, HDHD3, PSMD2, DICER1, ARMCX5, NDUFA13, RNFT1, CRY2, KCNH4,
H2BC15, KHK, ABCA7, TEDAR, SLC38A12, ALKBH1, ENTREP3, SLC9A5, MTO1, TBXAS1, RPL12, CALCB, LSG1, SYT2, RPL34, KDM5B, NOL4, URM1, RPS6KA4, RAP1B, VCX2, CPOX, KCNK10, MON1B, CPN1,
TCF3, RABEP2, HMHB1, SHPK, PRPF38B, RRP1B, MACF1, RPS24, CARD9, IQSEC3, XPA, FAM120A, NRP1, BLTP1, RPS3, TRIM3, CHST10, TCP10L3, POLB, USP19, PLSCR3, INTS15, RPLP1, RPS29, MT1X,
RPS6, C10orf95, SZRD1, PLXNC1, ZNF408, CLPP, PCMT1, LTN1, CLCN3, RBP1, RIN3, COIL, UNC13A, PFN1, RAB17, GPR143, MON2, ADGRG3, VAMP5, ZNF174, FOXC2, EXOC6B, ENG, HAND2, POMT1,
ZNF764, SLC25A14, WDR37, GMEB2, SLC25A16, SLC38A2, ZFYVE26, GOLGA2P5, REXO4, NUDT13, PGM5, LIMK1, KCNJ14, RPL19, GYPB, HOOK2, NDUFA9, GPR45, DDX47, RPS10, PES1, OXA1L, ZBTB7A, CTNS, VSTM4,
TOLLIP, STYK1, BACH2, TNXB, ROBO4, SIX3, NBEAL2, SYNJ2, MAN1A2, CHRNB2, TUBA3D, LOC100127972, KSR1, GNAS, SLC25A22, MSRA, PTPN3, TUBB1, AP2S1, RASSF7, CLN3, TRAPPC2L, KCNC2, PROS1, KRT23,
SLIT2, MT2A, SLC61A1, MTR, TMEM131L, DYRK2, TNFRSF17, ASIC4, NUP188, EEF1A1, ABCD4, PER2, MTNR1B, BORCS8, P2RY13, CTSD, ZER1, SYNGR3, PRDM4, ARMC7, CDKN2A, TGM4, RPL7A, MIR622, STAG2,
SMS, SLC1A1, COMMD4, TOR1A, DLG5, ATG101, CYP20A1, CROCCP2, MTMR4, JAK3, ENOPH1, FAM174C, RPSA, CRTC1, ZC3H13, KIF1C, SPAG7, DENND6B, CDKN2A-AS1, CDK13, RPS13, BCAP29, STARD8, CRCP, RPL29,
KAT8, IKBKE, HIVEP3, MYDGF, TYW2, PPM1B, MAP1LC3C, MIEF1, SLC6A13, FKBP15, STOML1, SECISBP2L, NAA80, ZNF263, RNF25, OSTF1, IKZF5, STK38, LGALS1, DYRK1A, ZNF609, MICU2, RSAD1, ALPP, TRBV10-2,
PHOX2A, TMEM127, MGAT5, RABIF, C9orf78, EIF5, PTPRS, HEXA, CSNK1A1, TBC1D17, PHLDA1, IQSEC1, TNFRSF21, CHST11, B4GALT3, CBX6, GPR107, ELK4, ERP44, POLR2C, ARHGAP17, TDRD3, AAK1, DPYSL2, SPRY2
